Organism: Homo sapiens
Source: Enrichr library LINCS L1000 Chem Pert
Set type: genes differentially expressed after treatment with a drug or compound
Resource: https://clue.io/

Up-regulated or higher (26):
FTSJ1 DFFA PRPF18 LAMB4 COL11A1 AIMP2 APOE EN2 TMEM132A OPRM1 TMT1A SH3BP5 ILK BMP7 AP2S1 CNOT4 PLCB3 LMX1B SPPL2B DUOX2 SLC26A1 XBP1 SNAPC3 RREB1 AOX1
SYK

Down-regulated or lower (60):
ACAA2, ADCY2, APMAP, ATP2A3, ATP2B1, ATP5PF, BEX4, CAPG, CASP10, CD7, CDC14B, COCH, DCAF11, DDR2, DLEC1, DNMT3A, ENDOU, ENPP1, FN1, GGA2, HLA-DRA, HMGN5, HUNK, HUS1, IGFBP1,
INF2, ITGB3, KLHL9, LDHC, MSX1, NRIP3, OR10J1, PDIA6, PNLIPRP2, POLR1HASP, PRKCI, PTPRC, RNMT, SPEN, SRCAP, ST3GAL6, TMEM230, ZMIZ1, ZNF783, ZNF79, ZNF839, ZNF84, ZNHIT2, ZNHIT6, ZNRF4,
ZP2, ZRSR2, ZSCAN12, ZSCAN16, ZSCAN18, ZSCAN2, ZSCAN5A, ZSWIM1, ZYX, ZZEF1

Set: CPC005 A549 6H-chelidonine (+)-10.0
